Organism: Mus musculus
Source: Enrichr library RNAseq Automatic GEO Signatures Mouse
Set type: genes differentially expressed between conditions of a GEO RNA-seq study

Up-regulated or higher (250):
Abcc9, Col6a1, Pole, Cdca3, Clspn, Pxdn, Mms22l, Ndc80, Ncapg, Pygb, Colec12, Podxl, Ckap2, Depdc1a, Tfpi, Tmpo, Obsl1, Incenp, Kif15, H3c7, Ccna2, Postn, Meis1, Cdc7, Kif20a,
Clec14a, Nusap1, Kif22, Atad2, Rad54b, Kif11, Spag5, Cd34, Capn6, Prkd3, Birc5, Galnt16, Lamb1, Haus3, Igf2, Bub1, Dlk1, Anln, Hells, Exo1, Nrp1, H2bc8, Dtl, Mcm5, Slc28a3,
Clca3a1, Capza1-ps1, Hmgn1, Plxdc2, Fignl1, Zfp101, Ldlrad3, Xpo1, Igf2bp2, Kcnj8, Npm1, Topbp1, Col1a2, Shcbp1, Bicc1, Rbms3, Tacc3, Prex2, Eeig2, Kif23, Sgo1, Knl1, Mgat4a, Smo, Zcchc24,
Ttk, Smc2, Mastl, Arhgef25, Mrc1, Hmmr, Col9a2, S1pr3, Ccbe1, Lmnb1, Gm15459, Gpm6b, Adamts9, Flrt2, Pola1, Ncapg2, Mest, Sema3a, Tmem132a, Spred1, Ddah2, Bora, Ccne2, Kntc1, Lpar4,
Fancd2, Rps6ka6, Adcy1, Ndc1, Mki67, Prc1, Igf2bp3, Rad51ap1, Fkbp10, Wdhd1, BC055324, Cwc22, Ptn, Col3a1, Kif2c, Frem2, Fam168b, Rpl10a-ps1, Pcdh18, Brca1, Dpy19l1, Pcdh9, Grb10, Chsy1, Cdk2,
Gpr153, Fgfr2, Cavin2, Cdh11, Tubb5, Pclaf, Adgrg6, Plagl1, Mecom, Mdk, Nup155, Cenpa, Peli2, Hmga2, Espl1, Iqgap2, Slc39a10, Kif20b, Dse, Dek, Ska2, Trip13, Fat4, Knstrn, Ccdc34,
Kif4, Cdk1, Tuba1b, Brip1, Dhfr, Mis18bp1, Calu, Tpx2, Cenpf, Gpx8, St3gal4, Zwilch, Mcm7, Zfta, Mcm4, Tyms, Col6a2, Cdh3, Plod2, H3c6, Nnat, Ect2, Yeats2, Cbx3, Vash2,
Rrm1, Dmd, Tln2, Adgra3, Serpinh1, Ldb2, Cav1, Chek1, Tk1, Ezh2, Hmgb2, Ncaph, Lig1, Skp2, St6galnac3, Prrx1, Gpsm2, Bub1b, Rcn3, Cdkn1c, Gm8113, Smtnl2, Epha4, Cenpe, Ccnb1,
Chaf1a, Mcm6, Rrm2, Bnc1, Dbf4, Smc4, Nasp, Uhrf1, Mcm3, Ccdc80, Cdca2, Sgo2a, Nek2, H3c15, Myh10, Kif18a, Dlgap5, Plk4, Blm, Stmn1, H2bc3, Igf2bp1, Rtl1, Igfbp4, Tgif2,
Cenpi, Gas6, Fbxo5, Gpc3, Nid2, Fbln1, Add3, Tiam1, H2bc15, Mad2l1, Wt1, Akap12, Marcksl1, Top2a, Rnf144a, Tbc1d2b, Matn2, Ckap2l, Naaladl2, Aspm, Ercc6l, Col23a1, Kctd12, Lama4, Tspan6

Down-regulated or lower (250):
6430548M08Rik, Abcc8, Abhd2, Acly, Adcy9, Ahcyl2, Amph, Ank, Ankrd33b, Ap3b2, Arfgef3, Arhgap24, Atf4, Atf5, Atp2a3, Atp6ap1, Atp6ap2, Atp6v0b, Atp6v0e2, Atp6v1b2, Atp6v1c1, Bace2, Bhlhe41, C2cd2l, Camk2b,
Camk2n1, Ccl28, Cd274, Celf3, Celsr3, Cerk, Chga, Chic1, Chrnb2, Chst11, Cpeb4, Creb3, Ctso, Cyb561, Cyfip2, Daam1, Ddit3, Dgkg, Dhx32, Disp2, Dmpk, Dnajb9, Dusp3, Eaf1, Ece1,
Elapor2, Eml6, Enpp5, Entpd3, Ern1, Ero1b, Exph5, Fam20c, Fbxl16, Ffar1, Fgl2, Fhdc1, Ficd, Flcn, Fmnl2, G6pc2, Gabbr2, Galr1, Gatm, Gch1, Gclm, Gdap1, Gipr, Gnao1, Gnaz,
Gng12, Gng4, Gnptg, Gns, Gpr45, Grk3, H2-D1, H2-K1, H2-Q2, Herpud1, Hgfac, Hid1, Hpgds, Hyou1, Iapp, Ift57, Il1r1, Ildr1, Inpp5f, Ins1, Ins2, Khdrbs3, Kif21a, Klf9, Leprotl1,
Lgals3bp, Lrp11, Lrrc10b, Lrrfip2, Lrrn1, Madd, Man2b2, Mapk10, Mapk8ip2, Mthfd2, Mtmr6, Mtmr7, Mvp, Naip2, Nalf1, Nap1l2, Nceh1, Neu1, Neurod1, Nfasc, Nfe2l1, Nipal1, Nipal3, Nptxr, Nt5c3,
Nucb2, Ostm1, Pam, Pappa2, Papss2, Pax6, Pcsk1, Pcsk1n, Pcsk2, Pde4b, Pdyn, Pfkfb2, Pgbd5, Phactr1, Pip4k2c, Pip5k1b, Plekha6, Plekhb2, Plk3, Pnma8b, Ppm1l, Ppp1r15a, Prkca, Prkcb, Prss53,
Prune2, Ptprn, Ptprn2, Rab27a, Rab39b, Rapgef4, Rasgrf1, Rcan3, Reps2, Resp18, Retreg1, Rfx6, Rgs11, Rgs4, Rgs7, Rhpn2, Ric3, Robo2, Rps6ka2, Rtl5, Rundc3a, Rundc3b, Sack1g, Saraf, Scarb2,
Scg2, Scg3, Scg5, Scnn1b, Sec11c, Sel1l3, Serpina10, Sez6l2, Sfrp5, Sgms2, Sgsm1, Slc16a10, Slc22a23, Slc25a12, Slc2a5, Slc35g2, Slc3a2, Slc43a2, Slc4a10, Slc7a14, Slc7a5, Smap2, Smim14, Snap25, Snph,
Snx10, Sphkap, Spock1, Spock2, Sqor, Sqstm1, Srpra, Srxn1, Sst, St18, Stat3, Stk32a, Stxbp1, Syp, Syt4, Syt5, Syt7, Sytl4, Tapbp, Tapbpl, Tceal3, Tgoln1, Tigar, Tlcd4, Tm4sf4,
Tmem163, Tmem215, Tmem59l, Tmem65, Tmt1a, Tnr, Tor3a, Trp53inp2, Trpc1, Tspyl2, Tspyl4, Ttc39b, Ttll7, Ttyh2, Ubl3, Unc80, Usp35, Vegfa, Vil1, Vipr1, Wfs1, Yipf6, Zc3hav1, Zfp92, Znfx1

Set: Analysis Identifies Pancreatic Lncrnas GSE122033 1
Study: GSE122033
